Set: Screen Isoginkgetin Blocks Elongation GSE86857 26
Species: Homo sapiens
Database: Enrichr library RNAseq Automatic GEO Signatures Human
Study: GSE86857
Set type: genes differentially expressed between conditions of a GEO RNA-seq study

Up-regulated or higher (250):
A2M ABLIM1 AC023283.1 ACKR3 ACLY ACSL4 ACTB ACTN1 ACTN4 ALCAM ANOS1 ANTXR1 ANXA1 ANXA2 ANXA5 AP2B1 APP ARL6IP1 ARPC2 ATXN10 AXL B4GALT1 BASP1 BCLAF1 BTF3
CALD1 CALM1 CALM2 CALR CANX CAP1 CAPN2 CAPZA1 CAPZB CAST CAVIN1 CCT5 CD44 CD59 CDC42 CDH2 CENPF CERS6 CFL1 CHCHD2 CHCHD3 CHD3 CKAP4 CLIC4 CLTA
CNN2 COL3A1 COL4A1 COL4A2 COL5A1 COL6A3 CSDE1 CSRP1 CTNNA1 CYP51A1 DAP DDX21 DNAJA1 DPYSL3 DST DSTN EBNA1BP2 EDIL3 EEF1A1 EEF1B2 EEF1G EIF3C EIF4G2 EIF4H EIF5A
EMB ENAH ENO1 EPHA7 EZR FAT1 FBLN1 FBN1 FLNA FLNC FMC1-LUC7L2 FN1 FSCN1 FSTL1 FTH1 GALNT1 GAPDH GDI2 GNAS GOLGA4 H3P6 HDLBP HIF1A HLA-B HMGA1
HMGB1 HSP90AA1 HSP90AB1 HSP90B1 HSPD1 IGFBP7 IL6ST IQGAP1 ITGA6 ITGAV ITGB1 KCTD12 KDELR2 KIF5B KRT17 KRT8 L1CAM LAMA4 LAMB1 LAMC1 LDHA LDHB LIMCH1 LIMS1 LMNA
LPL LRRC59 LUM MAMDC2 MAP1B MAPRE1 MARCKS MCAM MMP2 MSN MTDH MTRNR2L11 MTRNR2L12 MTRNR2L8 MYH9 MYL12A MYL12B MYL6 MYL9 MYO10 MYOCD NACA NCOR2 NME2 NOLC1
NPM1 NPNT NPR3 NQO1 NRAS NUCKS1 NUCLEOLIN OXCT1 P4HB PALLD PAM PARP1 PDIA3 PDLIM5 PEG10 PFN1 PKM PLCG2 PLOD2 PLS3 PPIA PPIB PPP1CB PRDX1 PRKAR1A
PRUNE2 PSAP PSMA7 PTMA PTP4A2 PTPN11 PXDN RAI14 RDX RHOA RIMBP3C RPL11 RPL14 RPL19 RPL24 RPL29 RPL6 RPL7 RPL8 RPS10 RPS6 RTN4 S100A16 SCARA3 SDC2
SEMA3C SERBP1 SERPINE1 SERPINE2 SF3B1 SMC2 SPINK6 SPOCK1 SPTBN1 SRGN SRP14 SRP72 SRP9 SSRP1 ST13 STOM SUB1 TAGLN TAGLN2 TARS1 TCP1 TEK TGFBI THBS1 TIMP2
TLN1 TMOD3 TMSB10 TMSB4X TPI1 TPM1 TPM2 TPM3 TPM4 TRIO TUBA1B TUBB TXN UBA52 UBB UQCRH VDAC1 VIM WNT5A XRCC5 YBX1 YWHAE YWHAG YWHAQ YWHAZ

Down-regulated or lower (250):
POLR2J3, AC010970.2, TENT4A, AP000304.12, TAF1D, SLC38A2, RP11-1280N14.3, GLRX5, KLRC4-KLRK1, DDX39B, TIRAP, PFAS, TLE3, RP1-76C18.1, FAM106A, NOP56, LILRA2, H4C8, BMP5, MTCO2P12, RP11-484L7.1, RTKN, DKC1, PRDX3P1, PRDM12,
RPL13A, RPL17, RPS13, Z97634.3, LIPT2, RACK1, SPPL2B, ABCC2, CCDC170, CBX8, NPM1P14, TMEM107, PSMD10P1, NPIPA8, USP8, RUMY3, GAREM2, SSR4P1, FBXW12, SNHG33, PTCH2, FAM86HP, BRD2, ZDHHC23, RANBP1,
GNL3, H4C5, WASH2P, ZNF446, GRM6, RPLP2, TM4SF1, RPS8, AFG3L1P, CTB-60B18.10, TTC16, RPL7A, C19orf48P, RPL4, H1-12P, RP5-1065J22.4, SLC35G6, TMC5, AP004289.1, FBXL22, H3-4, H3C14, LRRC37A, WHAMMP3, H3C15,
XXBAC-BPG246D15.9, H3C8, B3GNT7, H2BC4, PRDX3P2, SLC12A3, RPL23, RIMS4, RIMKLB, SEMA4A, CLK3, DNAJB12, HDDC3, MAP1LC3B, F2RL3, RPL5, CTC-487M23.8, CH17-270A2.2, GABRE, PRRG3, RPS2, ZBTB45P2, RPL23A, GPRC5A, CFAP54,
SCIN, LRRC8E, SEMA6D, WWOX, TMEM92, DBP, FASTKD4, PLPPR3, C10orf95, TGFBR3L, NUTM2HP, B3GNT4, HSPA8, SLC8A1, RP11-354K4.1, DAG1, TTI2, TPT1, RPL21, TBC1D3I, HINT3, SOX7, ARRDC1, LIPH, EIF4A2,
PMS2P2, CSMD3, H2BC7, H2BC19P, GDF7, SCUBE3, MYO3B, HNRNPMP1, ZNF638, PMS2P10, UNC5B, RP11-501C14.7, WDR6, DGCR8, H3C10, UNC13A, CFB, MICA, H2BC15, NEUROD2, KCNJ2, H4C14, RPL32, SINHCAFP3, RPL27A,
SDHAP2, ZNF333, LMTK1, RP4-800G7.2, TBX3, C6orf136, PDCD11, PRRT1, HOXA9, ADCY9, CCDC180, ASS1, NCALD, A2ML1, ZMYM2, SMG1P1, RABGGTB, H2BC8, SLC3A1, EIF4A1, FOXO6, AKAP13, C8orf58, RPL13, H2AC11,
PLCB2, BNIP3P25, RPS20, CTD-3092A11.1, MAT2A, MT-ND6, NOP53, RGS9, FOXD2, H1-4, LSAMP, RP11-101O6.2, H2AC13, SRP54-AS1, TMEM139, BSN, RPS3A, RPSA, DNAAF8, ABHD1, MORN3, ARMC7, FAM86B1, RBMX, FOXF2,
CSPG4P10, LTB4R2, LIN37, LMOD3, RP1-34B20.21, LA16C-431H6.6, RP11-1035H13.3, SGK1, MESP1, SNX31, CDC5L, HMCN2, RAD9A, WFIKKN1, ZNF329, CSKMT, COX7C, RPL3, PHB2, CFL1P1, RPS11, SIAE, RIBC2, AUP1, RILP,
RPL12P16, ZNRF2P1, CCNL1, MOV10, BEST2, ARSD, RPL18A, H2AC8, RP11-677M14.6, DUOX1, CDH10, H4C16, MST1R, FSD2, SPMIP8, RPL10, SFT2D3, SNHG32, RGS16, JAM3, VMP1, CACFD1, DNAI7, TRPV1, TFAP2C
